Set: Heart Failure Mechanotransduction Pericytes GSE157205 1
Species: Homo sapiens
Database: Enrichr library RNAseq Automatic GEO Signatures Human
Study: GSE157205
Set type: genes differentially expressed between conditions of a GEO RNA-seq study

Up-regulated or higher (250):
ABCC5, ABR, ACACB, ACVR1, ADAM12, ADCY9, ADGRD1, ADGRG6, ADGRL2, AGFG1, AHNAK, AHNAK2, AKR1C2, ALPK1, ALPK2, AMMECR1, ANKIB1, ANKRD24, AP1S3, APOBEC3C, APOL3, ARHGAP20, ASAP3, ATOSA, ATP8B2,
ATXN1, ATXN7L1, AVIL, BAHCC1, BCKDHB, BCL6, BEAN1, BICRAL, BMERB1, BMS1P1, BMS1P2, BNC2, BTBD2, BTN3A3, C12orf56, CABIN1, CABYR, CALCOCO1, CALHM2, CCDC6, CDC25B, CDK19, CES2, CHD3, CLCN5,
CLDN4, COL1A2, COL3A1, COL5A2, CPD, CRELD1, CRY2, CTDSP2, CTSK, DDR2, DDX60L, DENND1A, DENND1B, DIXDC1, DMXL1, DOCK11, DPY19L2P3, DSTYK, DTX3L, DUSP18, EDA2R, EEA1, EFL1, EHHADH, EHMT2,
EML6, EPHB3, ERCC6, ESYT2, ETV5, FAM117B, FAM149A, FBLN1, FBN1, FER, FGFR1, FHIP2A, FMO5, FOXF2, FOXG1, FOXJ2, FRRS1, GAL3ST4, GALNT12, GALNT15, GLI3, GPC6, GRIK2, GRIP2, HDAC4,
HEATR5A, HEG1, HIF1A, HLTF, HOXA5, HOXB6, HSD3B7, IFT140, IFT38, IL13RA2, IL1R1, INSYN2A, INTS3, IQCE, IQSEC1, ISLR, JADE2, JDP2, KCNQ3, KDM1B, KL, KLF4, LIFR, LIMS2, LINC02693,
LIPC, LMO3, LRCH2, LRP1, MARVELD1, MEIS1, MEIS3, MFAP4, MINDY2, MITF, MKLN1, MMAA, MN1, MNT, MXRA5, MYO1E, MYO9A, MYOZ2, NBPF1, NCAM2, NCKAP5, NCKAP5L, NCOA1, NCOA2, NEK1,
NEK6, NFIC, NGEF, NGF, NHSL3, NR1D2, NT5C1B, OLFML2B, PC, PCNX2, PCYOX1, PDE7A, PDGFRA, PER3, PHEX, PHF21A, PHKB, PHYHIP, PI16, PKD1, PLCD3, PLIN4, PPP1R26, PRDM8, PRKCE,
PRSS3, PTGR3, PTK2B, PYROXD2, RAB3IL1, RALGPS2, RAP1GAP2, RASSF5, RHBDD1, RHOU, RNASEL, RNF112, RP11-1223D19.2, RP11-231C18.3, RP11-835E18.4, RXRA, RYBP, SAMD4B, SAMD9, SBF2, SCARA3, SDC3, SESN1, SESN3, SETBP1,
SFXN5, SH3GLB1, SHLD2P3, SIX1, SKAP2, SLC12A8, SLC16A7, SLC22A23, SLC35A5, SLFN11, SLK, SMARCA2, SNPH, SPG11, SSPN, STAR, STS, SYNE1, SYNPO2, TARBP1, TBC1D5, TEF, THBS2, THRA, TLN2,
TLR3, TMCO4, TMOD3, TNXB, TOM1L2, TRERF1, TRIM2, TRIM25, TSHZ1, TTC28, TULP3, UBA7, UBL3, UNC5C, USP53, VANGL1, WDR48, WIPF1, ZBTB20, ZBTB41, ZBTB47, ZCCHC24, ZHX1, ZMYM3, ZNF815P

Down-regulated or lower (250):
C11orf96 MAP7 MT-ND4 SYCE1L KLF16 ERV3-1 SNRPB2 CHCHD2 CREB5 MRPL15 MRPL33 RPS7 EXOSC9 ZNF544 SPHK1 GTF2F2 RRM2 RASSF3 MRPL9 EIF4A1 RAB23 POSTN ECD HLA-A HEBP2
CCL2 IRX5 CITED4 DYNC1LI1 FBXO41 LIMS3 VNN1 PFN1 POMP POLR1D NDUFB4 PSMC4 ABCA13 ITGA11 OLA1 PFDN1 PDLIM7 GDF6 ADRM1 STC2 YRDC CDR2 SPRYD7 TMSB15A ISYNA1
TIPIN TFAP2A SEC11C RNASEK MPHOSPH6 RPL13 ZNF274 UROD PMAIP1 ZNF215 RIPK4 PSMG1 FBXO27 AC108938.5 NDUFAF4 PXDC1 PSMA1 CCDC124 ENOPH1 ASPHD1 ATP6V0B GREB1L UCHL1 SOX6 BTG3
FOXS1 SNTB1 SNRPD1 MOGS SNRPB MAGOH CSRP1 MRPS17 PTP4A1 PTS UPP1 MAP3K5 SNX4 ERVK3-1 SNRPD2 PSMD14 IRX3 LANCL3 L3HYPDH AP1M1 PARM1 NPIPA2 PSMA7 RP11-313J2.1 MECOM
CGAS MGST2 CHRFAM7A SCG5 FDPS SSBP1 CXADR PFDN2 ZNG1A RASSF7 IGFBP7 CSRP2 KRT79 MICB IER3IP1 HES6 CDKN1B COA4 SMN1 DSC3 IDI1 AK5 MAGED4B EIF3M ZNF117
RPS19BP1 PDCD5 PFDN4 EFNA5 ALDH5A1 VMA12 SMCO4 IMPA1 UBE2N PLEKHA2 PSMB4 ISOC1 CHPT1 ENTREP2 CLDND1 TMSB15B ISOC2 TSTD1 ANKRD36 MRPL52 ARPC3 TM4SF1 RABGGTB ACTG1 CTSV
CFL1 PIM2 PTRH2 TPD52 ZNF793 PSMA5 MT-ND4L LIPG TMEM138 UTP18 RELB NMRK1 PELI1 TAGLN LRP5 KLHL23 YAE1 CYP1A1 HDAC2 PPP1R9A FBXO44 BEX1 HARS1 ENY2 MYL9
SEZ6L2 PRDX2 RP11-326A19.5 HAUS2 DNAJC9 AP1M2 UBE2M RPL10 CCT2 POLR3F HMCES MYL12A MEGF10 PDRG1 PDCD2 TUSC1 VMP1 SAT1 ARHGAP25 HNRNPAB ZNF787 TSC22D3 MYL6 NSMCE3 NUDC
KIAA0408 TBCA OPN3 VSIG1 LDHD PSMC1 WT1 GMDS GGT5 SLC35G2 SEPTIN4 LIF CTSZ FAM174A MSRA CYB5R1 ZNF579 SLC43A3 PHLDA2 NFKB2 CFAP20 RNF126 SLC46A3 ZPR1 CMTM7
PARD6B SUSD5 UTP11 TRIR FABP5 DOHH UBE2J2 TGM2 HINT1 PRKAA2 YTHDC2 IER3 PTN CCDC50 SRP19 C19orf25 MAGED4 GALNT7 MOB4 FUOM FZD3 SLC2A8 FOXP4 NOL7 SRGN
